strophanthidin-7182
Homo sapiens, Harmonizome dataset CMAP Signatures of Differentially Expressed Genes for Small Molecules

Set type: small molecule perturbation
Association: gene-small molecule associations by differential expression of gene following small molecule perturbation
Measurement: gene expression by microarray

Increased expression (100):
HOXA10, PXN, PAICS, SPTLC2, ZNF696, DXO, TAF1, TMEM63A, FAABTP, CYP27B1, PFDN6, RO60, PARD6B, VARS1, PACS1, IFT122, BLVRA, ZNF783, LIG3, RNASEH2B, ZBTB14, SEMA4D, ZMYND11, RBBP9, RPL23AP32,
ITGA6, CLDN9, MAP3K20, LACTB2, CPD, TNFRSF10B, MFSD11, SLC16A3, DSCAM, BRF2, CYP17A1, ADCY6, EXOC5, PTPRF, SLC35A3, MAPK11, RER1, SP100, PDE6B, PTK6, PCDHA6, LYPD1, AK1, CCNK, SLC26A2,
NACA2, IFT38, SNAPC2, CDC14A, GLRX, AKR1C2, SGCD, PPP2R3B, ZFTRAF1, COQ7, CEP104, H2BC4, SFXN3, EMC1, ARHGDIB, RCAN1, EXTL3, AAGAB, MBNL3, MED28, DRD1, ARC, DAPK2, SECTM1, LTBP2,
MYO9B, TRAF3, CRYBG3, RASSF1, HNMT, PAPOLA, NCOA2, H4C6, ZMIZ2, PHC1, DYNC2H1, PRODH, SLC29A1, SC5D, ESR1, KCNIP1, RBM34, COPS8, SKIL, SLC6A6, GNB1L, SETD1B, EEF2KMT, RIGI, KIAA0485

Decreased expression (98):
- ACVR2A (activin A receptor type 2A)
- AHDC1 (AT-hook DNA binding motif containing 1)
- ARHGEF1 (Rho guanine nucleotide exchange factor 1)
- BBS10 (Bardet-Biedl syndrome 10)
- BBS7 (Bardet-Biedl syndrome 7)
- BRAF (B-Raf proto-oncogene, serine/threonine kinase)
- BTBD2 (BTB domain containing 2)
- BTF3P12 (basic transcription factor 3 pseudogene 12)
- CCDC85C (coiled-coil domain containing 85C)
- CDR2L (cerebellar degeneration related protein 2 like)
- CEP85 (centrosomal protein 85)
- CHIC2 (cysteine rich hydrophobic domain 2)
- CHKB (choline kinase beta)
- CIC (capicua transcriptional repressor)
- CILK1 (ciliogenesis associated kinase 1)
- CIRSR (corepressor of RBPJ and splicing regulator)
- CLUHP3 (CLUH pseudogene 3)
- CNGB3 (cyclic nucleotide gated channel subunit beta 3)
- CNKSR1 (connector enhancer of kinase suppressor of Ras 1)
- CNPY3 (canopy FGF signaling regulator 3)
- CTAGE9 (CTAGE family member 9)
- DAPP1 (dual adaptor of phosphotyrosine and 3-phosphoinositides 1)
- DHX35 (DEAH-box helicase 35)
- DIP2A (DIP2 acetate--CoA ligase A)
- EIF5A2 (eukaryotic translation initiation factor 5A2)
- ETAA1 (ETAA1 activator of ATR kinase)
- FAAP24 (FA core complex associated protein 24)
- FBXO31 (F-box protein 31)
- FLCN (folliculin)
- FURIN (furin, paired basic amino acid cleaving enzyme)
- GAREM1 (GRB2 associated regulator of MAPK1 subtype 1)
- GLI3 (GLI family zinc finger 3)
- GNL1 (G protein nucleolar 1)
- HINFP (histone H4 transcription factor)
- IDI2-AS1 (IDI2 antisense RNA 1)
- IRF2BP1 (interferon regulatory factor 2 binding protein 1)
- JADE1 (jade family PHD finger 1)
- KDM5C (lysine demethylase 5C)
- KIFC1 (kinesin family member C1)
- KREMEN2 (kringle containing transmembrane protein 2)
- LIN7B (lin-7 cell polarity scaffold B)
- LINS1 (lines homolog 1)
- LYL1 (LYL1 basic helix-loop-helix family member)
- MACROH2A2 (macroH2A.2 histone)
- MFSD12 (major facilitator superfamily domain containing 12)
- MMP15 (matrix metallopeptidase 15)
- MNAT1 (MNAT1 component of CDK activating kinase)
- MON1B (MON1 vesicular trafficking associated B)
- MOSPD3 (motile sperm domain containing 3)
- MRPL2 (mitochondrial ribosomal protein L2)
- MUL1 (mitochondrial E3 ubiquitin protein ligase 1)
- MUM1
- MVD (mevalonate diphosphate decarboxylase)
- NBAS (NBAS subunit of NRZ tethering complex)
- NPM3 (nucleophosmin/nucleoplasmin 3)
- NRGN (neurogranin)
- PAQR6 (progestin and adipoQ receptor family member 6)
- PCDHB3 (protocadherin beta 3)
- PGGT1B (protein geranylgeranyltransferase type I subunit beta)
- PISD (phosphatidylserine decarboxylase)
- PLCG2 (phospholipase C gamma 2)
- PLCXD1 (phosphatidylinositol specific phospholipase C X domain containing 1)
- PLEKHM2 (pleckstrin homology and RUN domain containing M2)
- POLR1B (RNA polymerase I subunit B)
- PRSS22 (serine protease 22)
- PTTG3P (pituitary tumor-transforming 3, pseudogene)
- RAB3IL1 (RAB3A interacting protein like 1)
- RIBC2 (RIB43A domain with coiled-coils 2)
- RNF123 (ring finger protein 123)
- ROM1 (retinal outer segment membrane protein 1)
- RPRM (reprimo, TP53 dependent G2 arrest mediator homolog)
- RWDD2A (RWD domain containing 2A)
- SAMHD1 (SAM and HD domain containing deoxynucleoside triphosphate triphosphohydrolase 1)
- SCD5 (stearoyl-CoA desaturase 5)
- SLC17A5 (solute carrier family 17 member 5)
- SLC26A6 (solute carrier family 26 member 6)
- SLC29A3 (solute carrier family 29 member 3)
- SLC67A1-AS (SLC67A1 antisense RNA)
- SOX12 (SRY-box transcription factor 12)
- SOX3 (SRY-box transcription factor 3)
- SPAG4 (sperm associated antigen 4)
- STAG3 (STAG3 cohesin complex component)
- TBX19 (T-box transcription factor 19)
- THBS3 (thrombospondin 3)
- TLN1 (talin 1)
- TLR5 (toll like receptor 5)
- TNRC6B (trinucleotide repeat containing adaptor 6B)
- TRAIP (TRAF interacting protein)
- TRAPPC12 (trafficking protein particle complex subunit 12)
- TRMT13 (tRNA methyltransferase 13)
- TTC23 (tetratricopeptide repeat domain 23)
- TUBGCP5 (tubulin gamma complex component 5)
- USB1 (U6 snRNA biogenesis phosphodiesterase 1)
- ZC3H12A (zinc finger CCCH-type containing 12A)
- ZNF205 (zinc finger protein 205)
- ZNF219 (zinc finger protein 219)
- ZNF276 (zinc finger protein 276)
- ZNF672 (zinc finger protein 672)
